# BRD-K60898929

Organism: Homo sapiens
Source: Harmonizome dataset LINCS L1000 CMAP Chemical Perturbation Consensus Signatures
Set type: small molecule perturbation
Association: gene-small molecule associations by differential expression of gene following small molecule perturbation
Measurement: gene expression by L1000 assay

Increased expression (221):
INTS3, CCL17, NMB, PLTP, ADCY8, UCP3, CDA, SALL1, PHB2, HES1, MNX1, NFKBIA, DCTN2, RAB13, IQCK, EIF3G, ACSM5, PHLPP1, UNC119B, PBX2P1, PCBP2, SPP1, BCL2L11, CAMP, LTA4H,
GFAP, FURIN, RRAGD, SLC9D1, ANXA11, SIK2, TZMP1, GPX3, BBOF1, GTF2IRD1, AP1S2, NFKBIL1, CRLF1, TRIM13, ATP2B4, CRYAB, RING1, FHL3, DGKD, ZNF253, SRRM1, CYBA, TATDN2, GALNT12, GCHFR,
SLC37A1, NPC2, EIF3F, MXRA8, PAPPA2, MMP9, MANF, CA14, BRD3, ACVR2B, SNRNP25, CAPN1, TRAF3, SLA, IMPDH2, ZNF423, VPS51, MOK, NAB2, INS, RNF123, PEX19, RHAG, MARCHF2, SMAD7,
IPO13, UCHL1, CDYL, H1-6, TBC1D1, PPP4C, ROBO3, CTNNBIP1, CSF2, TMBIM1, KLF9, ALOX15, NR1I2, EPM2A, PLOD2, UBA52, WFDC8, E2F5, TCN1, CAPG, TCEAL9, TREM1, TIMM10, PABPC4, RETN,
NOX5, CSF1, KLF2, PLCD1, HEBP2, WDR19, CLIC3, MCF2L, ZNF117, SULT1A2, TADA3, C3AR1, GALNT1, MPG, SVIL, MSX1, KDM5B, BMP8A, EIF2D, SPRR3, APLNR, SLC38A10, LDAF1, ZNF37BP, ZNF202,
HAMP, ILF3, EXOSC4, FOXG1, VPS35L, HIC2, USP11, DUSP22, FLII, SPA17, PGD, CHD7, KDELR3, ALOX5AP, TAC3, DIP2C, ZDHHC18, ELOB, ZBTB35, GPR135, GRWD1, DNAAF5, SZRD1, PLEKHM2, MMP13,
RPS13, FGF17, KCTD5, ZNF91, PHF8, DPP3, PDLIM4, BRPF1, CERT1, ZBTB16, CD177, PNLIPRP1, ALPK3, ALX1, PDIA4, MTCH1, NSUN5, SOD2, PCDHB3, MYH11, PSMB4, LRP4, SATB1, BASP1, MYH6,
QKI, MYL1, GLUL, FBN1, SLC37A4, ZNF197, CEBPD, FIRRM, PBRM1, STAU1, ALX3, MEOX2, PIERCE1, EEIG1, DNAJC1, FOLR2, ADAMTS2, SIDT2, CBX6, NUDT4, FAM53B, LRP8, ENDOG, CPD, NT5C2,
PRSS8, NUBP1, MYL10, UGGT2, ZNF274, CTSB, BID, CS, CHRNB1, XYLB, THEMIS2, CD84, ZNF43, SNCAIP, PFKFB2, WDR1, CCL18, ADA, ODC1, SF3B4, IBSP

Decreased expression (282):
ZBTB24, TAF2, ATG3, EXT1, PRR15L, ACVRL1, YTHDC2, NOAZFP, SLC35A5, OR2C1, TERF1, GLOD4, MKKS, ALDH3B2, LACTB2, BMPR2, ANK3, GRM7, PGRMC1, PDHX, CCNA1, HABP4, TNFRSF8, UFM1, RIMS2,
DYNC1LI1, CHSY1, LIMK2, CYP17A1, FGF4, RTN2, RAB11A, LY6E, DAPP1, HOXD1, SERPINB7, CCDC47, ASCC3, DDIT3, CST5, EMID1, EFCC1, VIPR1, GDF10, PRPS2, RAB8B, ANXA9, PPIP5K2, MTX2, LRTM1,
CYP2U1, MICAL1, STK10, ETV5, PRKAR1A, GSTA3, ADGRA2, LAPTM4A, ZNF268, INSL3, MGST2, CNOT6, THAP9-AS1, USP9Y, CHODL, AADAC, FFAR2, PTGS2, HS3ST3B1, POLR1B, HNRNPH3, DKK2, TMOD2, RCBTB1, SEZ6L2,
PCNA, PTH2R, PDHA2, SOCS3, FGF20, GFOD1, UXS1, FBXW2, PGAP4, CTDSPL, TSHZ2, EMC2, RANBP17, HESX1, STXBP5L, NAA16, API5, SNCG, REST, ARFIP1, ARHGEF3, GNPTAB, ASB4, PLCB1, PPCS,
SLC34A2, FDXR, NAT8B, SH3TC2, KLHL29, WNT16, NPY6RP, MEST, CETN3, ADAM23, FANCE, GPC5, WWC1, SERPINA5, ZMAT3, CALB1, PDZD2, LDB2, HSD3B1, TSSK2, CLDN11, BTBD18, SCN8A, GADD45A, CCDC198,
PKNOX2, TNFSF4, GABRA2, TRAPPC13, LIMS3, PPP1CB, UPB1, ZNF280B, IL15, DCHS1, IFNA1, TRAPPC2, TXNL4B, ABL2, TBC1D29P, PMCH, ST6GALNAC5, TAS2R3, PECR, PLSCR2, MYDGF, ABCA3, LSP1, NPPC, ASPHD1,
TMPO, UNC5C, NOL8, NCALD, DNAJB14, FXYD7, NPTX2, GPR22, EFNA5, DUSP14, MMP27, PRPH, NEK1, HACD2, ABCE1, OSR2, DSC1, PPP2CA, GPR15, CAMSAP2, PCSK5, PIK3C2A, NPAS2, CDH8, LYZL6,
FBXL7, CEP15, NTNG1, PTGER4, ERBB3, RUNX1T1, FGF3, ALLC, SECISBP2, NOVA2, PRSS12, PPEF1, DCPH1, LRRC8D, PTBP2, POLR3G, OR1E1, CRHBP, PCYOX1L, SIGLEC1, PLXNB3, CRYBG1, CCL8, SKIC3, TIMM23,
DDX3Y, SPRY4, MTERF3, PLSCR1, FUT1, THAP10, NHS, IL13RA2, TES, SUSD4, TRIAP1, ZNF544, ZNF451, SCNN1A, DUSP21, KLK8, KIAA0040, ZNF701, FSCN3, CHTOP, ATP6V1C1, RHOT1, RLBP1, LINC00588, KCNJ10,
ZNF440, ZNF654, PRKACA, PGRMC2, PRPF3, SLC13A4, HECW1, EIF3M, PSG9, SRY, ATXN3L, KCNA1, CAMK1G, PAX1, PSG1, TCP11, PELI1, SUPV3L1, ATG10, LDOC1, BDNF, UNC93A, HSPA12A, PRPS1L1, DSCC1,
LINC03124, PIP, KIRREL1, LAMC3, NDNF, GDF3, AK5, DPPA4, RPUSD2, ZNF682, DOCK10, POM121L2, KLK6, TFCP2L1, ERVMER34-1, GNG12, TRPC6, ACSL4, YEATS2, ENTPD5, GRIK2, NR4A2, PEPD, RIC3, KCNH6,
AZF1, ZFAND6, TCHH, MME, PTGER1, CYP11A1, MYCN
